Organism: Homo sapiens
Source: Harmonizome dataset LINCS L1000 CMAP Signatures of Differentially Expressed Genes for Small Molecules
Set type: small molecule perturbation
Association: gene-small molecule associations by differential expression of gene following small molecule perturbation
Measurement: gene expression by L1000 assay

Increased expression (60):
- 1060P11.3
- ACP3 (acid phosphatase 3)
- ALDH2 (aldehyde dehydrogenase 2 family member)
- ALOX5 (arachidonate 5-lipoxygenase)
- AMIGO2 (adhesion molecule with Ig like domain 2)
- ANXA10 (annexin A10)
- ANXA6 (annexin A6)
- ARG2 (arginase 2)
- AURKA (aurora kinase A)
- AZGP1 (alpha-2-glycoprotein 1, zinc-binding)
- BUB1 (BUB1 mitotic checkpoint serine/threonine kinase)
- CD24 (CD24 molecule)
- CD9 (CD9 molecule)
- CDC42EP3 (CDC42 effector protein 3)
- CRYBG1 (crystallin beta-gamma domain containing 1)
- DDIT3 (DNA damage inducible transcript 3)
- FDFT1 (farnesyl-diphosphate farnesyltransferase 1)
- FHOD3 (formin homology 2 domain containing 3)
- FOSL1 (FOS like 1, AP-1 transcription factor subunit)
- GLIPR1 (GLI pathogenesis related 1)
- H1-2 (H1.2 linker histone, cluster member)
- H2AZ2 (H2A.Z variant histone 2)
- HBEGF (heparin binding EGF like growth factor)
- HSPB8 (heat shock protein family B (small) member 8)
- IFI16 (interferon gamma inducible protein 16)
- ILK (integrin linked kinase)
- IRF8 (interferon regulatory factor 8)
- ITGA6 (integrin subunit alpha 6)
- KLK3 (kallikrein related peptidase 3)
- LDLR (low density lipoprotein receptor)
- LMO4 (LIM domain only 4)
- MAFF (MAF bZIP transcription factor F)
- MIR22HG (MIR22 host gene)
- MX1 (MX dynamin like GTPase 1)
- MYBL1 (MYB proto-oncogene like 1)
- NDC80 (NDC80 kinetochore complex component)
- NEFH (neurofilament heavy chain)
- NKX3-1 (NK3 homeobox 1)
- NMT2 (N-myristoyltransferase 2)
- NTAN1 (N-terminal asparagine amidase)
- PDIA3 (protein disulfide isomerase family A member 3)
- PEA15 (proliferation and apoptosis adaptor protein 15)
- PEG10 (paternally expressed 10)
- PEG3 (paternally expressed 3)
- PSRC1 (proline and serine rich coiled-coil 1)
- PTGER3 (prostaglandin E receptor 3)
- PTPRF (protein tyrosine phosphatase receptor type F)
- PTX3 (pentraxin 3)
- RGCC (regulator of cell cycle)
- RIMS3 (regulating synaptic membrane exocytosis 3)
- RPS4Y1 (ribosomal protein S4 Y-linked 1)
- SCPEP1 (serine carboxypeptidase 1)
- STAR (steroidogenic acute regulatory protein)
- STC2 (stanniocalcin 2)
- TIPARP (TCDD inducible poly(ADP-ribose) polymerase)
- TMEM35A (transmembrane protein 35A)
- TRAPPC3 (trafficking protein particle complex subunit 3)
- TXNIP (thioredoxin interacting protein)
- VPS28 (VPS28 subunit of ESCRT-I)
- VTCN1 (V-set domain containing T cell activation inhibitor 1)

Decreased expression (49):
- ADAMTS1 (ADAM metallopeptidase with thrombospondin type 1 motif 1)
- AGR2 (anterior gradient 2, protein disulphide isomerase family member)
- BZW2 (basic leucine zipper and W2 domains 2)
- CA12 (carbonic anhydrase 12)
- CARMIL1 (capping protein regulator and myosin 1 linker 1)
- CFI (complement factor I)
- CLNS1A (chloride nucleotide-sensitive channel 1A)
- CRIP1 (cysteine rich protein 1)
- CXCL5 (C-X-C motif chemokine ligand 5)
- DDAH1 (dimethylarginine dimethylaminohydrolase 1)
- EPN2 (epsin 2)
- FABP5 (fatty acid binding protein 5)
- FGFR3 (fibroblast growth factor receptor 3)
- GLUL (glutamate-ammonia ligase)
- GMDS (GDP-mannose 4,6-dehydratase)
- GRIA2 (glutamate ionotropic receptor AMPA type subunit 2)
- HEY1 (hes related family bHLH transcription factor with YRPW motif 1)
- HSPA2 (heat shock protein family A (Hsp70) member 2)
- IFITM2 (interferon induced transmembrane protein 2)
- IFITM3 (interferon induced transmembrane protein 3)
- IRX5 (iroquois homeobox 5)
- LAPTM4B (lysosomal protein transmembrane 4 beta)
- LMCD1 (LIM and cysteine rich domains 1)
- MAGEA12 (MAGE family member A12)
- MAGEA3 (MAGE family member A3)
- MAGEA6 (MAGE family member A6)
- MAP7 (microtubule associated protein 7)
- MDFIC (MyoD family inhibitor domain containing)
- MMP12 (matrix metallopeptidase 12)
- MUC16 (mucin 16, cell surface associated)
- MYC (MYC proto-oncogene, bHLH transcription factor)
- MYO5C (myosin VC)
- PCLAF (PCNA clamp associated factor)
- PDGFRA (platelet derived growth factor receptor alpha)
- PDS5A (PDS5 cohesin associated factor A)
- PLS1 (plastin 1)
- POLR2I (RNA polymerase II subunit I)
- PTPRD (protein tyrosine phosphatase receptor type D)
- SERPINB1 (serpin family B member 1)
- SERPINB3 (serpin family B member 3)
- SLC39A8 (solute carrier family 39 member 8)
- TCIM (transcriptional and immune response regulator)
- TESC (tescalcin)
- TFF3 (trefoil factor 3)
- TLE1 (TLE family member 1, transcriptional corepressor)
- TNC (tenascin C)
- TSPAN8 (tetraspanin 8)
- VAV3 (vav guanine nucleotide exchange factor 3)
- WLS (Wnt ligand secretion mediator)

Gene list: BRD-K09638361_IC 261_HCC515_24.0_h_10.0_um
